Set: BRD-A51777634_-666_PC3_24.0_h_10.0_um
Species: Homo sapiens
Database: Harmonizome dataset LINCS L1000 CMAP Signatures of Differentially Expressed Genes for Small Molecules
Set type: small molecule perturbation
Association: gene-small molecule associations by differential expression of gene following small molecule perturbation
Measurement: gene expression by L1000 assay

Increased expression (188):
1060P11.3, ABCG2, ACKR3, ADM, AKAP12, ALOX5AP, ANXA1, APOLD1, ARHGEF18, ARHGEF2, ATF3, ATF4, BACH1, BAMBI, BIRC3, BMAL1, BMP2, BNIP3, BNIP3L, BPGM, BTG1, BTG3, CA2, CADM1, CBLB,
CBS, CCNG2, CD24, CD55, CDKN1A, CEACAM1, CEACAM7, CEMIP2, CHIC2, CLIC5, CSRP1, CTH, CYTIP, DDIT3, DDIT4, DEPP1, DHRS9, DKK3, DMD, DNAJB2, DNAJB9, DUSP1, DUSP5, EFNA1, EGFR,
EGLN3, ENO2, ENTPD1, EPAS1, ERO1A, FBN2, FCGBP, FEZ1, FN1, FOXO3, FRZB, FUCA1, FXYD6, GABARAPL1, GADD45A, GCNT3, GLIPR1, GLRX, GLS, GPR137B, GPRC5A, GRAMD2B, GSN, GTPBP2, HBEGF,
HBP1, HECA, HEPH, HILPDA, HK2, HMOX1, HSPA2, ID4, IER5, IFI27, IFI6, IFITM1, IGFBP3, IGFBP5, IL1A, INAVA, INHBA, INSIG2, ISG15, ISG20, ITGA5, ITGB4, ITM2C, JMJD6, JOSD1,
KCNK1, KDM3A, KLF6, KLF9, KRT17, KRT20, KRT6B, LAMA3, LAMB3, LAMC2, LAMP2, LGALS4, LITAF, LSR, MAFF, MAP1LC3B, MFAP5, MGST3, MMP12, MT1F, MT1M, MTHFD2, MUC13, MXI1, NCAM1,
NDRG1, NFIL3, NIBAN1, NLRP2, NR4A3, NRCAM, NT5C2, NUPR1, P3H2, P4HA1, PAFAH1B1, PBXIP1, PCK1, PCK2, PFKFB3, PHGDH, PIM1, PIP5K1B, PLOD2, PMAIP1, PPARD, PPP1R15A, PROM1, PRSS8, PSAT1,
PTHLH, PXDC1, RAB11FIP1, RAB9A, RABGAP1L, RBP1, RCBTB2, REG1A, RHOC, RIOK3, RNASE1, SAT1, SDC2, SERINC3, SERINC5, SLC2A1, SLC3A2, SLC7A11, SOX4, SPINT1, SQSTM1, STC1, STC2, STK17A, TARS1,
TGFA, TIMP3, TMBIM1, TNIP1, TSC22D3, TSPAN7, TUFT1, UBE2H, UPP1, VEGFA, VGLL4, VLDLR, ZFP36

Decreased expression (81):
- ACP6 (acid phosphatase 6, lysophosphatidic)
- ANP32A (acidic nuclear phosphoprotein 32 family member A)
- ASRGL1 (asparaginase and isoaspartyl peptidase 1)
- BANF1 (barrier to autointegration nuclear assembly factor 1)
- BCLAF1 (BCL2 associated transcription factor 1)
- BIRC5 (baculoviral IAP repeat containing 5)
- CCNA2 (cyclin A2)
- CDKN3 (cyclin dependent kinase inhibitor 3)
- CENPA (centromere protein A)
- CEP55 (centrosomal protein 55)
- CLDN10 (claudin 10)
- CLEC11A (C-type lectin domain containing 11A)
- CXCL9 (C-X-C motif chemokine ligand 9)
- DBF4 (DBF4-CDC7 kinase regulatory subunit)
- DLGAP5 (DLG associated protein 5)
- DPYD (dihydropyrimidine dehydrogenase)
- ECI2 (enoyl-CoA delta isomerase 2)
- EIF4B (eukaryotic translation initiation factor 4B)
- EIF4G1 (eukaryotic translation initiation factor 4 gamma 1)
- ETFB (electron transfer flavoprotein subunit beta)
- FASN (fatty acid synthase)
- GFUS (GDP-L-fucose synthase)
- GNL3 (G protein nucleolar 3)
- GOT2 (glutamic-oxaloacetic transaminase 2)
- H4C3 (H4 clustered histone 3)
- HMGB3 (high mobility group box 3)
- HSD17B10 (hydroxysteroid 17-beta dehydrogenase 10)
- HSPD1 (heat shock protein family D (Hsp60) member 1)
- HSPE1 (heat shock protein family E (Hsp10) member 1)
- IFRD2 (interferon related developmental regulator 2)
- IGFBP4 (insulin like growth factor binding protein 4)
- IMPDH2 (inosine monophosphate dehydrogenase 2)
- IRX5 (iroquois homeobox 5)
- ISOC2 (isochorismatase domain containing 2)
- KCTD12 (potassium channel tetramerization domain containing 12)
- KIF20A (kinesin family member 20A)
- LOXL1 (lysyl oxidase like 1)
- LRP8 (LDL receptor related protein 8)
- LUM (lumican)
- MRPL3 (mitochondrial ribosomal protein L3)
- NDUFAF3 (NADH:ubiquinone oxidoreductase complex assembly factor 3)
- NHP2 (NHP2 ribonucleoprotein)
- NIPSNAP1 (nipsnap homolog 1)
- NOP16 (NOP16 nucleolar protein)
- NPM3 (nucleophosmin/nucleoplasmin 3)
- ODC1 (ornithine decarboxylase 1)
- PA2G4 (proliferation-associated 2G4)
- PBK (PDZ binding kinase)
- PFKM (phosphofructokinase, muscle)
- PIN1 (peptidylprolyl cis/trans isomerase, NIMA-interacting 1)
- PNKP (polynucleotide kinase 3'-phosphatase)
- POP5 (POP5 ribonuclease P/MRP subunit)
- PRMT1 (protein arginine methyltransferase 1)
- PRPF31 (pre-mRNA processing factor 31)
- PRR7 (proline rich 7, synaptic)
- RGS2 (regulator of G protein signaling 2)
- RPP40 (ribonuclease P/MRP subunit p40)
- RRP1B (ribosomal RNA processing 1B)
- RRS1 (regulator of ribosome synthesis 1)
- RUVBL1 (RuvB like AAA ATPase 1)
- SERBP1 (SERPINE1 mRNA binding protein 1)
- SERPINF1 (serpin family F member 1)
- SLC16A7 (solute carrier family 16 member 7)
- SLC39A6 (solute carrier family 39 member 6)
- SLC5A6 (solute carrier family 5 member 6)
- SPDEF (SAM pointed domain containing ETS transcription factor)
- SRM (spermidine synthase)
- SRSF1 (serine and arginine rich splicing factor 1)
- STEAP1 (STEAP family member 1)
- STEAP3 (STEAP3 metalloreductase)
- TAF15 (TATA-box binding protein associated factor 15)
- TARP (TCR gamma alternate reading frame protein)
- TMEM97 (transmembrane protein 97)
- TMPO (thymopoietin)
- TOP2A (DNA topoisomerase II alpha)
- TSEN2 (tRNA splicing endonuclease subunit 2)
- UBE2S (ubiquitin conjugating enzyme E2 S)
- VARS1 (valyl-tRNA synthetase 1)
- WDR12 (WD repeat domain 12)
- WDR3 (WD repeat domain 3)
- ZBTB18 (zinc finger and BTB domain containing 18)
